# CPC004 HCC515 6H-doxorubicin-10.0

Organism: Homo sapiens
Source: Enrichr library LINCS L1000 Chem Pert
Set type: genes differentially expressed after treatment with a drug or compound
Resource: https://clue.io/

Up-regulated or higher (97):
HEXB ALDOA OR10J1 CDK10 DRD1 PNMA2 ALG8 CASQ2 DICER1 BAX NOP14-AS1 EPS8L2 ANKRD12 KLK8 PHC1 PNLIPRP2 CLDND1 SPAG1 KAZN PRDX3 MLN C2CD2L INTS9 MRM1 TG
KRT13 PTPRC IL22RA1 IDH3A NEU2 IGFALS ACOX1 XK DTNA NCR1 RIPOR1 TP53AIP1 RBCK1 DOCK2 GINS3 KCND3 IGF2R CNOT1 OLFM1 LPCAT4 RAD51B P2RY14 FGFR3 CDKL3 NPAS2
CBLB NSUN6 AMT KBTBD11 KHDRBS3 HSPA1L CAMK2B PDE4DIP NR2F6 ATP8B2 NPL ALOX5AP CYP1A2 CALCRL ATXN2L BCKDHB PARD3 TBC1D1 CIB2 IFT81 CNPPD1 ACKR4 RRAGA HUNK KIF22
HAVCR1 FOXJ1 MACO1 CHCHD7 KLF4 COL4A3 APOE EID1 TNS4 PRY CLEC10A ASS1 ETV2 LHCGR SEC63 P2RY2 NRXN2 ITGB3 IDH3G KAT7 AGER MAGI1

Down-regulated or lower (208):
ABCA5, ABCA6, ABCD3, ABCF1, ABLIM1, ACAA1, ACADL, ACTB, ACVRL1, ADAM11, ADAM22, ADAMTS7, ADH5, AHNAK, AIMP1, AIPL1, AKAP13, AKT3, ALX3, AMACR, AMBN, AMDHD2, ANGPTL2, ANKRD10, AOC4P,
AP2S1, APEH, APOBR, AQP1, AQP4, ARHGAP25, ARHGAP35, ARID4B, ARID5B, ARL4D, ARL6IP1, ARMC9, ASIC2, ASMT, ASMTL-AS1, ATP2C1, ATP6V1C1, ATXN7L1, AUH, AUP1, AURKA, BBS9, BCLAF1, BCR, BHLHE40,
BLTP2, BNIP3L, C11orf71, C2, CA4, CACNA1I, CALU, CAMK1G, CARMIL1, CASP10, CASP3, CASP6, CCHCR1, CCN2, CCND3, CCNL1, CCR9, CD48, CD6, CELA2B, CELF3, CENPC, CENPM, CFLAR, CHI3L1,
CHMP1B, CLDN7, CLEC16A, CLN8, CLPX, COPZ2, CREBBP, CREBL2, CREBZF, CRHR1, CSH1, CSNK2A1, CSRP2, CSTB, CSTF1, CSTF2, CSTF2T, CTRL, CUL9, CYLD, CYP27B1, CYP3A43, CYTH1, DAP, DBI,
DEPDC5, DHRS2, DIP2C, DMAC2L, DNAL4, DNM1, DOC2B, DOK5, DPYSL3, EED, EEF2, EGFR, EIF1AX, ELAC1, EMC7, EML3, EN1, FAIM, FAM149B1, FBXO42, FDFT1, FGFR1, FGFR2, FLAD1, FLOT1,
FMO2, FOXA2, FOXC2, FOXG1, FOXO1, FOXP3, FTCD, FUT7, FZD8, GABRB2, GALNS, GARRE1, GJB1, GLUL, GNAZ, GOSR2, GTF2E2, GTF3C5, GUCA1A, H4C5, HAND2, HBS1L, HCFC2, HCG4B, HDAC6,
HEG1, HLA-C, HOMER2, HOPX, HOXD10, HSD17B11, ICAM1, IMPG1, JADE2, JMJD6, JPT2, KAT6A, KCNK5, KHDC4, KIF14, KIF20A, KLHL21, LPGAT1, MAP2K5, MNAT1, NNT, OXA1L, PCM1, PHKB, PLXNA1,
PPIC, PPIL2, PRCP, PRKAR1B, PSMD9, PYCR1, RAB3GAP1, RAD51C, RECK, REG1CP, RFC2, RXYLT1, SESN1, SFN, SH3BP5, SKIC2, SLC22A1, SLC35A1, SLC3A2, SLC52A1, SMNDC1, SMYD3, SPAG7, SPR, SQOR,
STAT5B, STUB1, TFAP2A, TMCO1, TP53BP1, UTP25, WASHC5, ZNF586
